Organism: Mus musculus
Source: Enrichr library HDSigDB Mouse 2021
Set type: gene signatures collected for Huntington's disease research
Resource: https://www.hdinhd.org/

Genes (1626):
Aasdh, Abcb10, Abcb7, Abcc5, Abce1, Abcf1, Abcf2, Abhd13, Abhd16a, Abhd6, Abhd8, Abi2, Abl1, Ablim3, Abraxas1, Acad12, Acadl, Acbd5, Acd, Ace, Acer3, Acin1, Aco1, Acox1, Actr2,
Actr6, Acy3, Adam9, Adat3, Adgrf5, Adgrg2, Adgrl3, Adh5, Adk, Adpgk, Adprs, Aebp1, Afap1, Aff1, Aff4, Afg2a, Afg3l2, Aftph, Agbl3, Agbl4, Agfg2, Ago3, Agpat5, Ahrr, Aifm1,
Aifm3, Ajuba, Akt3, Alg11, Alg14, Alkbh7, Alms1, Alpl, Amd1, Amotl2, Anapc1, Anapc10, Anapc15-ps, Anapc5, Ankdd1b, Ankrd11, Ankrd13a, Ankrd26, Ankrd29, Anxa4, Ap1m1, Ap3s2, Apbb2, Appl2, Arf1,
Arhgap18, Arhgap19, Arhgap21, Arhgap9, Arhgef1, Arhgef39, Arhgef4, Arhgef40, Arhgef5, Arid1b, Arid2, Arl1, Arl5b, Arl6ip5, Armc10, Armcx5, Arpc1a, Art3, Arv1, Asah1, Asb18, Aste1, Atat1, Atf1, Atf2,
Atf6b, Atg16l2, Atg9b, Atl2, Atn1, Atp5pb, Atp6v1h, Atr, Atxn1l, Atxn7l2, Atxn7l3b, Auh, Aurkb, Avl9, Azin2, B2m, B3galt1, B3gnt4, B4galt4, B9d1, Babam1, Baiap2, Baiap2l1, Bak1, Banf1,
Bard1, Baz2a, Bbs2, Bbs5, Bbs7, Bcl2l13, Bcl9l, Bclaf3, Bend5, Bend6, Bloc1s4, Bmp4, Bmpr1a, Bnip3l, Bola1, Bpnt2, Bptf, Braf, Brca2, Brd2, Bri3, Brpf3, Bsdc1, Btg1, Btg3,
Bub1b, Bub3, Bud31, C1qbp, C1ql1, C2cd5, Cabyr, Cacna1d, Cacnb1, Cacybp, Cadm1, Calhm4, Calhm5, Camsap2, Capn7, Capza1, Capza2, Card10, Carm1, Carmil1, Carns1, Casp2, Casz1, Catsper2, Cbarp,
Cbfa2t2, Cbll1, Cbx1, Cbx3, Cbx6, Ccar1, Ccdc14, Ccdc15, Ccdc167, Ccdc183, Ccdc25, Ccdc38, Ccdc43, Ccdc80, Ccdc88a, Ccdc90b, Ccl25, Ccnb2, Ccng2, Ccni, Ccnt1, Ccp110, Ccz1, Cd47, Cd82,
Cda, Cdc14a, Cdc25b, Cdc26, Cdc42se1, Cdca4, Cdca7, Cdca7l, Cdca8, Cdh17, Cdin1, Cdk14, Cdk17, Cdk4, Cdk5, Cdk5rap1, Cdkn2aip, Cdkn2d, Cdsn, Cdyl, Cebpb, Cebpg, Cebpz, Cenpf, Cenpi,
Cenpl, Cenpm, Cenpp, Cenpw, Cenpx, Cep135, Cep192, Cep41, Cep44, Cep55, Cep57, Cep68, Cep83, Cept1, Cfap20, Cfap410, Cfdp1, Cgn, Cgnl1, Chchd2, Chchd3, Chd1l, Chek1, Chek2, Chst3,
Ciao1, Ciapin1, Cib2, Cibar1, Cirbp, Cisd1, Ckap5, Cklf, Clcc1, Cldn15, Clic4, Clip4, Clp1, Clpx, Cmc1, Cmtm3, Cmtm4, Cmtr1, Cnep1r1, Cnot1, Cnot3, Cnot4, Cnot6, Cnot6l, Cnot9,
Cntln, Cog2, Col2a1, Colec10, Commd8, Copa, Cops2, Cops8, Coq6, Cox17, Cox6a1, Cox7a2, Cpd, Cpe, Cpeb4, Cplane1, Cpne2, Cpsf1, Cpsf2, Cpsf7, Crabp2, Cramp1, Creb1, Creb5, Crebl2,
Crebzf, Creld2, Crls1, Crnkl1, Crtc1, Cry1, Csde1, Csk, Csnk1g2, Csnk2a1, Cstb, Ctdsp1, Ctf1, Ctps2, Cttn, Cul1, Cul2, Cul4a, Cwf19l2, Cxcl12, Cybc1, Cycs, Cyp1a1, Cyp39a1, Cyth1,
Dab2, Daglb, Dand5, Dazap1, Dbf4, Dbnl, Dcaf10, Dcaf15, Dcaf7, Dcbld1, Dcbld2, Dcdc2c, Dclre1b, Dcp1a, Dcph1, Dcps, Ddhd2, Ddi2, Ddost, Ddx20, Ddx47, Ddx52, Ddx55, Decr2, Depdc1b,
Depdc7, Dhrs13, Dhx15, Dhx9, Diaph3, Dip2a, Dipk1a, Dis3, Dlx3, Dna2, Dnaaf2, Dnaaf5, Dnajb4, Dnajb6, Dnajc1, Dnajc24, Dnajc4, Dnali1, Dnm1l, Dnmt1, Dnph1, Dnttip2, Dohh, Donson, Dpy19l1,
Dsn1, Dst, Dtd1, Dtx2, Dusp16, Dusp8, Dync1i2, Dync1li2, Dync2i2, Dyrk1a, Dzip1, Dzip3, E2f1, Ebf1, Ebf3, Ebna1bp2, Echdc3, Ecpas, Ect2, Eda, Eea1, Eef2kmt, Eefsec, Efcab14, Efna1,
Efna5, Egfl8, Egln1, Ei24, Eif1, Eif2ak1, Eif3e, Eif4a2, Eif5a2, Elf2, Elk4, Elmo2, Elmo3, Elmod2, Elob, Ensa, Ep400, Epas1, Epb41l1, Epb41l4a, Epc1, Epc2, Epha2, Ephb4, Eps15,
Eral1, Ercc3, Ergic2, Erich1, Erlin1, Erp44, Esco1, Esf1, Espl1, Esr1, Esrp2, Esrra, Esyt3, Etfbkmt, Evc, Evi5, Evi5l, Ewsr1, Exoc1, Exoc3, Exoc7, Exosc10, Exosc3, Exosc8, Eya1,
Ezh2, Fabp5, Faf1, Fam114a2, Fam131c, Fam221a, Fam228a, Fam53c, Fam72a, Fanca, Fancm, Farsa, Fas, Fastk, Fbxl17, Fbxl22, Fbxl3, Fbxl5, Fbxl8, Fbxo3, Fbxo30, Fbxo31, Fbxo34, Fbxo42, Fbxw4,
Fchsd1, Fermt3, Fez2, Fgf10, Fgf7, Fgfrl1, Fhl1, Fis1, Fkbp15, Flvcr1, Flvcr2, Fnbp1l, Fndc3a, Fndc4, Fnip1, Focad, Foxj1, Foxj2, Frat2, Frs2, Frs3, Fubp1, Fubp3, Fut10, Fxr2,
Fyb2, Fyttd1, Fzd8, Fzr1, G3bp2, Gab1, Gabarap, Gabpa, Gabpb1, Gabpb2, Gabre, Galc, Galnt12, Galnt7, Gart, Gata2, Gata3, Gatad1, Gatad2b, Gatb, Gbe1, Gcfc2, Gdap2, Gdnf, Gem,
Gemin8, Ghdc, Gid4, Gin1, Gins4, Git2, Glis1, Glmn, Glt8d1, Glud1, Gmcl1, Gmds, Gmeb1, Gmip, Gnai3, Gnao1, Gnas, Gnat2, Gnptg, Golph3, Gosr1, Got2, Gpatch8, Gpbp1l1, Gpcpd1,
Gpr155, Greb1l, Grhl2, Grpel1, Grpel2, Grsf1, Gstcd, Gtf2a1, Gtf2f1, Gtf2h3, Gtf2h4, Gtf3c4, Gtpbp2, Gtpbp6, Gxylt1, H2bc21, Hacd4, Haus1, Haus2, Haus8, Hcfc2, Hdac6, Hddc2, Hdhd2, Helz,
Herc4, Herc6, Hibadh, Higd1a, Hint1, Hip1r, Hipk3, Hirip3, Hmbox1, Hmgcl, Hmgn5, Hmgxb4, Hmmr, Hnrnpa3, Hnrnpd, Hnrnph1, Hnrnph3, Hnrnpll, Hnrnpm, Hnrnpu, Hoxa10, Hoxa13, Hoxd11, Hrob, Hsd17b10,
Hsf1, Hsf2, Hsp90ab1, Hspa13, Hspa1a, Hspa4l, Hspa9, Hspb8, Hspbap1, Htr2c, Hyls1, Idh2, Ifit2, Ifnar2, Ift22, Ift25, Ift27, Ift54, Ift57, Ift74, Ift88, Igsf10, Ikzf2, Il12rb2, Il17rb,
Il1r1, Ilf2, Immp1l, Ing1, Ino80, Ino80b, Ino80c, Inpp4b, Inpp5b, Insig2, Insr, Ints10, Ints2, Ints9, Ipo8, Iqcb1, Iqcg, Iqgap3, Iqsec1, Irak1, Ireb2, Irs1, Irx1, Ist1, Isy1,
Itgb1bp1, Itgb7, Itgb8, Itpr3, Itpripl1, Iws1, Josd1, Jrk, Jrkl, Junb, Kansl2, Katnal2, Katnb1, Katnbl1, Kctd7, Kdm1a, Kdm4b, Kdm4d, Kdm5c, Kdm5d, Kdm6a, Khk, Kif16b, Kif22, Kif23,
Kif2c, Kif7, Klc1, Klf2, Klf3, Klf7, Klhdc3, Klhl24, Klhl7, Kmt2c, Knstrn, Kpna1, Krcc1, Krit1, Krt10, Krt13, Krt15, Krtap3-2, L1cam, L3mbtl2, Lama5, Lamb3, Lancl2, Larp1, Lca5,
Lctl, Letm1, Letm2, Lgals3, Lgmn, Lig1, Limk1, Lin54, Lipa, Lipg, Llgl1, Lmf2, Lmnb1, Lmo4, Lnpk, Lonp1, Loxl4, Lpcat2, Lpgat1, Lrch3, Lrif1, Lrr1, Lrrc19, Lrrc42, Lrrc57,
Lrrc58, Lrrc75a, Lrrcc1, Lrrtm3, Lsm4, Lsm6, Luc7l, Luc7l3, Lxn, Ly96, Lypd6b, Lzic, Lztfl1, Mad2l2, Madd, Magi2, Malt1, Man2b2, Map1lc3b, Map2k7, Map3k14, Map3k8, Map3k9, Map4k2, Map4k5,
Map9, Mapk1, Mapk8ip3, Mapk9, Marcks, Mast2, Mast3, Mastl, Matr3, Mau2, Mbd2, Mbd4, Mbip, Mbtd1, Mcam, Mcm3ap, Mcm6, Mcm8, Mdc1, Mea1, Meaf6, Mecr, Med1, Med11, Med13,
Med13l, Med14, Med15, Med16, Med6, Mest, Metap1d, Metap2, Mettl3, Mex3a, Mfsd1, Mfsd12, Mgat3, Mgst3, Mib1, Micu3, Mid1ip1, Mier1, Mier2, Mier3, Mindy3, Mis12, Mitd1, Mki67, Mkln1,
Mkrn2, Mkx, Mlkl, Mlst8, Mlx, Mmachc, Mms22l, Mns1, Mob1a, Mob1b, Mon1b, Mon2, Morf4l2, Mospd2, Mpc1, Mpp2, Mpv17l, Mrfap1, Mri1, Mrpl1, Mrpl14, Mrpl28, Mrpl38, Mrpl42, Mrpl49,
Mrps15, Mrps17, Mrps18a, Mrps18c, Mrps2, Mrps26, Mrps31, Mrtfa, Mrtfb, Msh5, mt-Atp6, mt-Co1, mt-Nd3, mt-Nd4l, Mta1, Mtbp, Mthfd1, Mthfs, Mtmr12, Mtres1, Mtrf1, Mtss2, Mxi1, Myg1, Myl6b,
Mylk3, Mynn, N4bp1, N4bp2, N4bp2l1, Naa10, Naa15, Naa40, Naa50, Naca, Nacc1, Nae1, Naf1, Nanos1, Nap1l1, Napepld, Napg, Nat1, Nbn, Ncald, Ncapd2, Ncapd3, Ncbp3, Ncoa2, Ncoa5,
Ndfip2, Ndufa12, Ndufb2, Ndufb9, Ndufs8, Ndufv1, Nebl, Neil3, Nek1, Nek2, Nek8, Nemp2, Neo1, Neto1, Nf2, Nfat5, Nfyc, Ninl, Nit1, Nit2, Nmd3, Nme6, Nol10, Nol11, Nol7,
Nolc1, Nop14, Nop56, Nop58, Nox1, Noxo1, Npc1, Npc2, Nphp4, Nr1d2, Nrbf2, Nrf1, Nsmaf, Nt5c3b, Ntf3, Ntn4, Nucks1, Nudt1, Nudt16l1, Nudt21, Nufip2, Nup107, Nup155, Nup188, Nup35,
Nup37, Nup43, Nup88, Nusap1, Nutf2, Nxpe4, Nyap1, Oard1, Obi1, Ocrl, Odf2l, Ogdh, Ogg1, Ogn, Ola1, Oma1, Omd, Oplah, Optn, Orai2, Orc2, Osbpl3, Osr1, Ost4, Pa2g4,
Pacsin3, Pag1, Paip1, Pald1, Pam, Pank4, Papola, Pappa, Pard6b, Parg, Parp1, Parpbp, Parvb, Pask, Patj, Patl1, Paxip1, Paxx, Pbrm1, Pcbp2, Pcdh10, Pcdhb17, Pcgf6, Pcif1, Pcm1,
Pcmt1, Pcnp, Pcnx4, Pcp4l1, Pcsk4, Pdcl, Pdik1l, Pdzd8, Per3, Pex1, Pex2, Pex3, Pfdn4, Pfdn6, Pgap6, Pgpep1, Phf19, Phf2, Phf20l1, Phf7, Phip, Phka2, Phpt1, Phtf2, Pias4,
Pibf1, Pif1, Pigq, Pik3c3, Pim1, Pink1, Pitpna, Pkd2, Pkdcc, Pkn1, Pknox2, Pla2r1, Plagl1, Plau, Plcd3, Plekhj1, Plekhn1, Plk4, Plrg1, Pltp, Pnisr, Pnpla6, Pnrc1, Poc1a, Pogz,
Pola1, Pold2, Polr1d, Polr2a, Polr2c, Polr2f, Polr2j, Polr3b, Polr3gl, Pomk, Pon2, Pop4, Pop7, Pp2d1, Ppa1, Ppdpf, Ppfibp1, Pphln1, Ppil1, Ppm1b, Ppm1g, Ppp1cb, Ppp1r11, Ppp1r16a, Ppp1r2,
Ppp1r21, Ppp1r35, Ppp1r8, Ppp1r9b, Ppp2ca, Ppp2r2a, Ppp3ca, Ppp4r2, Ppp4r3b, Ppp6c, Pradc1, Prc1, Prdm9, Prdx4, Preb, Prim2, Prkab1, Prkca, Prkd3, Prmt2, Prmt7, Prpf38a, Prpf39, Prpf4, Prps1,
Prr18, Prrc2b, Prrg1, Prrx2, Psd, Psma6, Psma7, Psmb1, Psmb7, Psmc3ip, Psmd10, Psmd14, Psme1, Psme4, Psmg2, Pspc1, Ptch1, Ptdss2, Ptger1, Ptges3, Pthlh, Ptma, Ptpn11, Ptpn14, Ptpn3,
Ptpn6, Ptprm, Ptprq, Ptprs, Puf60, Purb, Pwwp2a, Pxk, Pxmp2, Qtgal, R3hdm2, Rab10, Rab11fip1, Rab11fip2, Rab11fip3, Rab23, Rab27b, Rab28, Rab2b, Rab32, Rab35, Rab36, Rab6b, Rabl6, Rad1,
Rad51ap1, Rad51c, Rae1, Ralgapa2, Ranbp17, Ranbp2, Rap2b, Rapgef6, Rasgrp3, Rbak, Rbbp9, Rbks, Rbl2, Rbm12, Rbm14, Rbm22, Rbm27, Rbm28, Rbm39, Rbm48, Rbmxl1, Rbpj, Rcan2, Rcbtb1, Rcc1l,
Rchy1, Rcn2, Rdm1, Recql, Recql4, Reep4, Rell1, Reps1, Ret, Retreg2, Rev1, Rex1bd, Rexo1, Rhbdd2, Rheb, Rhno1, Rhobtb1, Rhobtb3, Rida, Rilpl2, Rint1, Rmi2, Rnaseh2a, Rnf10, Rnf126,
Rnf138rt1, Rnf146, Rnf187, Rnf2, Rnf207, Rnf34, Rnf38, Rnls, Rnpc3, Rp2, Rpa2, Rpap2, Rpap3, Rpf1, Rpl7l1, Rpp30, Rprd2, Rps15, Rrm2, Rrp7a, Rsl1d1, Rsrc2, Rtel1, Rtn4ip1, Rufy2,
Runx1t1, Runx2, S100a8, Sack1d, Sack1h, Sacs, Safb, Samd8, Sap130, Sapcd2, Sardh, Sarm1, Sash1, Sass6, Scaf4, Sccpdh, Sclt1, Scml2, Scoc, Scrn2, Sdad1, Sdc4, Sec13, Sec14l1, Selenoi,
Selenot, Sem1, Sema3g, Senp1, Senp2, Sephs1, Serpinb8, Setdb2, Sf3a2, Sf3a3, Sft2d1, Sgta, Sh3bp2, Shb, Sik1, Sik3, Sike1, Sirt4, Sirt6, Ski, Skida1, Skil, Slc10a7, Slc12a9, Slc16a1,
Slc25a10, Slc25a12, Slc25a13, Slc25a19, Slc25a2, Slc25a4, Slc25a40, Slc25a5, Slc25a51, Slc26a7, Slc35a1, Slc35a5, Slc35b1, Slc35b3, Slc35e1, Slc35e3, Slc35f2, Slc35f5, Slc36a4, Slc39a3, Slc45a4, Slc4a1ap, Slc4a2, Slc4a8, Slc52a2,
Slc5a7, Slc71a2, Slc75a1, Slc7a6os, Slc9a6, Slmap, Slx1b, Smad2, Smap2, Smarca5, Smarcad1, Smc1a, Smg5, Smg7, Smim7, Smpd3, Smpd4, Smpdl3b, Smu1, Smyd4, Snip1, Snn, Snrnp40, Snrpb, Snrpd3,
Snta1, Snw1, Snx13, Snx15, Snx16, Snx27, Sobp, Socs4, Sod1, Sod3, Sorl1, Sowahb, Sp1, Sp3, Sp8, Spag1, Spag5, Spast, Spata13, Spata24, Spata4, Spata6, Spats2, Spcs3, Spdl1,
Specc1l, Spg21, Spic, Spin4, Spred2, Spring1, Spryd4, Sptbn1, Sqle, Sqor, Srcap, Srd5a3, Srrm1, Srsf10, Srsf3, Ssb, Ssh1, Ssr2, Ssrp1, St13, St6galnac2, Stac, Stag2, Stard10, Stat5b,
Stmn1, Ston1, Strn3, Stxbp1, Stxbp2, Styk1, Suclg2, Sumo2, Sumo3, Sun1, Supt7l, Supv3l1, Susd5, Sv2a, Swt1, Syf2, Syk, Syn3, Syne2, Synj1, Syt11, Syt6, Syt8, Syvn1, Tab1,
Tab3, Tacc1, Tacstd2, Tada2b, Taf1b, Taf4, Taf6, Taf8, Tamm41, Tanc2, Taok1, Tars2, Tbc1d1, Tbc1d19, Tbc1d22b, Tbc1d32, Tbc1d5, Tbc1d9, Tbccd1, Tbk1, Tbl2, Tbl3, Tbrg1, Tbx18, Tbx5,
Tcea3, Tcerg1, Tcf24, Tcf4, Tcp1, Tcp11l2, Tdrp, Tef, Tent4b, Tex10, Tex30, Tfap2a, Tfip11, Tgfb2, Thada, Thsd1, Timp3, Tinf2, Tle2, Tle5, Tle6, Tlk2, Tm2d1, Tm6sf1, Tm9sf1,
Tm9sf2, Tma16, Tma7, Tmbim4, Tmco6, Tmem107, Tmem151a, Tmem158, Tmem165, Tmem168, Tmem175, Tmem243, Tmem245, Tmem248, Tmem255a, Tmem266, Tmem33, Tmem38b, Tmem39b, Tmem64, Tmem67, Tmem87b, Tmod1, Tmtc3, Tnfaip8l1,
Tnfrsf10b, Tnfrsf11b, Tnfsf13, Tnni2, Tnpo3, Tom1, Top1, Top3a, Tor1b, Tox, Tpm3, Tpra1, Tpst2, Tra2a, Trabd2b, Traf6, Trappc10, Trappc11, Trdmt1, Trim2, Trim33, Trim37, Trim39, Trim59, Trim6,
Triobp, Trip10, Trip12, Trip13, Trip6, Trit1, Trmt11, Trmt44, Trmt6, Troap, Trpt1, Tsc22d2, Tsen15, Tsfm, Tspan15, Tspyl4, Tsr2, Tsr3, Tssk4, Tst, Tstd1, Ttf1, Ttf2, Tubgcp3, Tubgcp4,
Tulp3, Tut4, Txlng, Txndc12, Txndc16, Txnl1, Txnl4b, Uap1, Uba3, Uba5, Uba52, Ubc, Ube2b, Ube2c, Ube2j1, Ube2o, Ube2v2, Ube3a, Ube3b, Ubl3, Ubn1, Ubr1, Ubr7, Ubxn4, Ubxn8,
Uchl3, Uchl5, Unc50, Unk, Uqcrb, Urb1, Usf1, Usf3, Usp10, Usp16, Usp21, Usp28, Usp37, Usp46, Usp54, Usp6nl, Utp15, Utp20, Utp3, Vamp7, Vapa, Vars2, Vcp, Vdac1, Vdac2,
Vdac3, Veph1, Vezf1, Vezt, Vgll3, Vps18, Vps25, Vps28, Vps36, Vps54, Vps72, Vrk1, Vsx1, Vta1, Wasf1, Washc1, Wbp1, Wbp11, Wdr17, Wdr33, Wdr45, Wdr46, Wdr5, Wdr53, Wiz,
Wnk4, Wrn, Wwc1, Wwc2, Wwp2, Xiap, Xtbd1, Yeats2, Ylpm1, Yod1, Ythdf1, Zbed3, Zbtb10, Zbtb14, Zbtb2, Zbtb26, Zbtb6, Zc2hc1a, Zc3h12b, Zc3h15, Zc3h18, Zc3h6, Zc3h7b, Zc3h8, Zc3hav1l,
Zc4h2, Zcchc10, Zdhhc17, Zdhhc20, Zdhhc6, Zdhhc8, Zfand4, Zfand5, Zfp1, Zfp2, Zfp62, Zfpm2, Zfx, Zfyve26, Zfyve9, Zgrf1, Zhx1, Zmym1, Zmym4, Znrf2, Znrf3, Zrsr2-ps1, Zscan26, Zscan29, Zup1,
Zwilch

Set: Expression In Mbnl1/2 KO MEFs Vs WT MEFs GSE60487
Study: GSE60487
